Set: BRD-A35588707_-666_A375_6.0_h_10.0_um
Species: Homo sapiens
Database: Harmonizome dataset LINCS L1000 CMAP Signatures of Differentially Expressed Genes for Small Molecules
Set type: small molecule perturbation
Association: gene-small molecule associations by differential expression of gene following small molecule perturbation
Measurement: gene expression by L1000 assay

Increased expression (155):
1060P11.3, ABAT, ABCA1, ACKR3, ADO, ALOX5, ASS1, ATF3, ATP1B1, BAMBI, BCL2A1, BCL3, BIRC3, BMP2, BTG2, C7, CCL2, CCL20, CCL4, CCN1, CCN2, CCNL1, CD55, CD83, CDKN1A,
CEBPD, CEMIP, CH25H, CHI3L1, CPE, CSF1, CSRP1, CX3CR1, CXCL1, CXCL2, CXCL3, CXCL8, DCN, DDB2, DDIT3, DHCR24, DNAJB1, DNAJB2, DUSP1, DUSP14, DUSP5, DYRK3, EFNA1, EGR1, EGR2,
EGR3, FABP4, FAS, FDXR, FHL2, FILIP1L, FOS, FOSB, FOXO1, FTH1, GADD45A, GADD45B, GBP1, GCH1, GDF15, GEM, H2AC6, H2BC5, HBEGF, HES1, HMGCS1, HSD11B1, HSPA6, ICAM1, IER2,
IER3, IER5, IFRD1, IL1B, IL32, IL6, INHBA, INHBB, IRF1, JAG1, JUN, JUNB, KIF5C, KLF10, KLHL21, LDLR, LGR5, LIF, LIMK2, LMO3, MAFF, MCL1, MIR22HG, MYB, NDRG1,
NEFL, NFKBIA, NINJ1, NR4A1, NR4A2, NR4A3, NUPR1, PDGFA, PDHX, PEG3, PELI1, PHLDA2, PLAU, PLAUR, PMAIP1, PPP1R15A, PTGER4, PTGS2, PTN, PTX3, RELB, RGS1, RGS16, RHOB, RRAD,
RSL1D1, SAMD4A, SCUBE2, SDC4, SELE, SESN1, SLC2A6, SOCS1, SOD2, SOX9, SQLE, SQSTM1, SULF1, TAGLN, TFRC, TIGAR, TIPARP, TNFAIP3, TNFAIP6, TNFRSF10B, TNFSF9, TNIP1, TOB1, TRIM22, TUFT1,
VCAM1, ZC3H12A, ZFP36, ZMAT3, ZNF331

Decreased expression (59):
AKR1C1, AKR1C2, AKR1C3, ARL6IP5, AUTS2, BIN1, CCNA2, CCND1, CCNF, CDCA3, CDK1, CENPF, CTTN, DUSP4, EDNRB, FOLR1, FOXJ3, FXYD5, GABRP, GNG12, GSTA1, HMGA2, HOXC10, HOXC6, JARID2,
LBR, LMNB1, LMO4, MAP1B, MEF2C, MELK, MET, NME4, NR2F2, PBK, PCOLCE2, PDAP1, PEBP1, PFN2, PIK3R1, PLK1, PROM1, PRSS23, QPCT, RAD23B, RHOBTB3, S100A7, SEPTIN9, SFRP1, SLC16A3,
SLC1A1, SPRR3, TCN1, TLCD3A, TMEM97, TOP2A, TPD52L1, TUBB, ZMYND8
